Vinblastine (sulfate)_NCI-H1792
Homo sapiens, Harmonizome dataset Tahoe Therapeutics Tahoe 100M Perturbation Atlas

Vinblastine (sulfate) perturbation in NCI-H1792 cell line (Tahoe Therapeutics)

Set type: drug perturbation
Association: gene-drug perturbation associations by differential expression of gene following drug perturbation
Measurement: gene expression by RNA-seq

Increased expression (100):
- HSP90B1 (heat shock protein 90 beta family member 1)
- HIVEP2 (HIVEP zinc finger 2)
- NAV2 (neuron navigator 2)
- ABTB2 (ankyrin repeat and BTB domain containing 2)
- HSPA5 (heat shock protein family A (Hsp70) member 5)
- SIPA1L1 (signal induced proliferation associated 1 like 1)
- FNDC3B (fibronectin type III domain containing 3B)
- NAMPT (nicotinamide phosphoribosyltransferase)
- EFNA5 (ephrin A5)
- RBM39 (RNA binding motif protein 39)
- TRIO (trio Rho guanine nucleotide exchange factor)
- GPRC5A (G protein-coupled receptor class C group 5 member A)
- PCBP2 (poly(rC) binding protein 2)
- SAMD4A (sterile alpha motif domain containing 4A)
- SMAD3 (SMAD family member 3)
- PRELID2 (PRELI domain containing 2)
- ELL2 (elongation factor for RNA polymerase II 2)
- FHIP1A (FHF complex subunit HOOK interacting protein 1A)
- GOLGA4 (golgin A4)
- RUNX1 (RUNX family transcription factor 1)
- ZEB1 (zinc finger E-box binding homeobox 1)
- FAM13A (family with sequence similarity 13 member A)
- HIF1A (hypoxia inducible factor 1 subunit alpha)
- ZNF638 (zinc finger protein 638)
- OGA (O-GlcNAcase)
- RBMS3 (RNA binding motif single stranded interacting protein 3)
- GRB10 (growth factor receptor bound protein 10)
- RARB (retinoic acid receptor beta)
- ZCCHC7 (zinc finger CCHC-type containing 7)
- SPAG9 (sperm associated antigen 9)
- PABPC1 (poly(A) binding protein cytoplasmic 1)
- EPS8 (EGFR pathway substrate 8, signaling adaptor)
- NBAS (NBAS subunit of NRZ tethering complex)
- ATXN1 (ataxin 1)
- PALM2AKAP2 (PALM2 and AKAP2 fusion)
- ZFC3H1 (zinc finger C3H1-type containing)
- FBXL13 (F-box and leucine rich repeat protein 13)
- ZNF292 (zinc finger protein 292)
- NEDD4L (NEDD4 like E3 ubiquitin protein ligase)
- TTC3 (tetratricopeptide repeat domain 3)
- DOCK5 (dedicator of cytokinesis 5)
- USP34 (ubiquitin specific peptidase 34)
- ARHGAP32 (Rho GTPase activating protein 32)
- ASPH (aspartate beta-hydroxylase)
- PTK2 (protein tyrosine kinase 2)
- B4GALT5 (beta-1,4-galactosyltransferase 5)
- UBA6 (ubiquitin like modifier activating enzyme 6)
- GFPT1 (glutamine--fructose-6-phosphate transaminase 1)
- P4HA1 (prolyl 4-hydroxylase subunit alpha 1)
- ADD3 (adducin 3)
- ZBTB38 (zinc finger and BTB domain containing 38)
- CCSER1 (coiled-coil serine rich protein 1)
- COG5 (component of oligomeric golgi complex 5)
- CPNE1 (copine 1)
- XPO1 (exportin 1)
- STRN3 (striatin 3)
- ZFAND3 (zinc finger AN1-type containing 3)
- GNGT1 (G protein subunit gamma transducin 1)
- HELZ (helicase with zinc finger)
- TBL1XR1 (TBL1X/Y related 1)
- CTNND1 (catenin delta 1)
- WAC (WW domain containing adaptor with coiled-coil)
- USP3 (ubiquitin specific peptidase 3)
- GPHN (gephyrin)
- CXCL8 (C-X-C motif chemokine ligand 8)
- MON2 (MON2 regulator of endosome-to-Golgi trafficking)
- KLF7 (KLF transcription factor 7)
- KDM2A (lysine demethylase 2A)
- EGFR (epidermal growth factor receptor)
- CTBP2 (C-terminal binding protein 2)
- DCBLD2 (discoidin, CUB and LCCL domain containing 2)
- ALCAM (activated leukocyte cell adhesion molecule)
- ZC3H12C (zinc finger CCCH-type containing 12C)
- ATP13A3 (ATPase 13A3)
- PIAS2 (protein inhibitor of activated STAT 2)
- HSP90AB1 (heat shock protein 90 alpha family class B member 1)
- SH3KBP1 (SH3 domain containing kinase binding protein 1)
- RB1CC1 (RB1 inducible coiled-coil 1)
- ITCH (itchy E3 ubiquitin protein ligase)
- PPFIBP1 (PPFIB scaffold protein 1)
- TMTC2 (transmembrane O-mannosyltransferase targeting cadherins 2)
- UBE2E2 (ubiquitin conjugating enzyme E2 E2)
- MGAT5 (alpha-1,6-mannosylglycoprotein 6-beta-N-acetylglucosaminyltransferase)
- HNRNPA2B1 (heterogeneous nuclear ribonucleoprotein A2/B1)
- EZR (ezrin)
- TOP1 (DNA topoisomerase I)
- FER (FER tyrosine kinase)
- CACNB4 (calcium voltage-gated channel auxiliary subunit beta 4)
- DTNA (dystrobrevin alpha)
- FBXO32 (F-box protein 32)
- COPA (coat protein complex I subunit alpha)
- IPO7 (importin 7)
- HUWE1 (HECT, UBA and WWE domain containing E3 ubiquitin protein ligase 1)
- BBX (BBX high mobility group box domain containing)
- KDM3A (lysine demethylase 3A)
- TENT4A (terminal nucleotidyltransferase 4A)
- DYRK1A (dual specificity tyrosine phosphorylation regulated kinase 1A)
- PTPN14 (protein tyrosine phosphatase non-receptor type 14)
- TFPI (tissue factor pathway inhibitor)
- SRP54 (signal recognition particle 54)

Decreased expression (100):
VIM, TMSB10, FN1, GAPDH, TFPI2, LOX, STC1, TIMP1, MT2A, CAMK1D, DPYD, ITPR1, PDE4D, AKAP12, S100A6, IGFBP3, TPT1, RPLP1, TMSB4X, PITPNC1, RPS19, OSMR, B2M, FTL, PSD3,
NRG1, IFI6, SCD, CLMP, APBB2, RPS12, GPC6, PTPN12, IL1B, PRRX1, RAI14, RPS29, RPL36, ITGA2, EIF1, CYP1B1, RPLP2, MTSS1, HMGA1, RPL31, NDRG1, LOC112694756, GLIS3, SERPINE2, EGR1,
RPS27, FBN1, FAM20C, RPL35A, ITGB3, MMP14, RPL37A, RPS3, PRSS23, RPS21, PLAT, HLA-B, COL7A1, LRRFIP1, RPL37, SERPINE1, S100A10, SAMD9, LOC102724023, IER3, RPS17, ANK3, LGALS3, ARL4C, ANTXR2,
RPL34, ERN1, RPS8, SOX4, ATP2B4, TM4SF1, RAB13, RPL28, MX2, RIGI, SEC61G, RNF213, FTH1, CUX1, PAPPA, CDK14, ENO2, RPS14, C1R, POLD4, PTPRF, MECOM, HLA-A, ADAMTS6, RACK1
